# WEE1 knockdown 96h A549

Organism: Homo sapiens
Source: Enrichr library L1000 Kinase and GPCR Perturbations
Set type: genes differentially expressed after knockdown, knockout, mutation or overexpression of the named gene
Resource: https://clue.io/

Up-regulated or higher (300):
ABCD1, ABL2, ADGRB3, AFAP1, AKAP4, AKAP6, ALS2CL, ANAPC13, ANKLE2, ANKRD55, ANKS1A, AP4M1, APBB3, APOE, ARFGAP1, ARL15, ARMCX4, ARNT, ARR3, ARSB, ASCL2, ASIP, ATP2B4, ATXN3, BAZ2B,
BBS1, BTN2A2, C5AR2, C8orf44, CA5B, CACNB2, CAMK1D, CAPN6, CARS2, CAT, CCND1, CD2BP2, CFTR, CHD9, CHRNB4, CIRSR, CIZ1, CLTC, CNR1, CNTNAP3B, COLQ, CRH, CSPG4, CTAGE11P, DCLK2,
DCTN1, DELE1, DGCR2, DIAPH2, DLG1, DNAJC28, DOC2A, DOCK5, DOCK9, DST, DSTYK, EEA1, EMC1, EPB41L4A, EPB41L4A-DT, ERC2-IT1, ESS2, EXOC7, FADS3, FAM204A, FAM224A, FAT1, FCGR1A, FETUB, FGD2,
FIG4, FLJ13224, FN3K, FOXE3, FZD8, GJA1, GM2A, GNAS, GNL3LP1, GOLGA1, GOLGB1, GON4L, GPATCH2L, GPLD1, GPR161, GPR75, GRIN2B, GRK4, GRN, GSG1, GSN, GUCY1A2, H6PD, HERC2, HEXA,
HIPK3, HSD17B14, HTR2A, IDS, IDUA, IFNA6, IGF1R, IGF2BP2, IGF2R, IKBKB, INSL6, IQSEC3, ITSN1, IVD, KCNAB3, KCNB2, KCNMB3, KCNQ1, KIAA0408, KIDINS220, KIF25-AS1, KIF26B, KIT, KLHL20, KLHL28,
KLHL35, KRT84, LAPTM4A, LCMT2, LIG4, LILRB5, LINC00474, LINC00588, LINC01558, LOC100272228, LOC157562, LOC441204, LOC729164, LOXL2, LPAL2, LRRC3, LRRN2, LYPLA2, LZTR1, MAN1B1, MAN2C1, MAPK11, MAU2, MBL1P, MBTD1,
MCM3AP, MED18, MFAP1, MGAT3, MIF, MILR1, MINDY2, MR1, MSX2, MUL1, MVB12B, MYRIP, MYT1, MZF1, NDOR1, NEUROD2, NFRKB, NHLH2, NPFF, NPVF, NRIP2, NRXN2, NUAK1, OPN1SW, OSBPL10,
OSBPL7, OTUB1, OTULINL, OXCT1, PAFAH2, PAK5, PCDHA2, PCDHA5, PCSK6, PCYT1A, PGPEP1, PHAF1, PHF20L1, PHF24, PHKA2, PICALM, PIK3C3, PIK3CG, PILRA, PKNOX1, PLXNA1, PLXNA2, PLXND1, PML, POGLUT1,
PRKAG2, PRMT8, PSMC5, PTPN21, PVT1, QTMAN, R3HCC1L, RABEP2, RAC1, RASGRF1, RBFOX2, RCVRN, RGS12, RNASEL, RRAGB, RRN3P1, RUFY3, SCAND2P, SCRN3, SEMA3F, SEPTIN4, SERINC1, SEZ6L, SGSH, SH2D3C,
SIGLEC7, SLC12A4, SLC25A42, SLC38A7, SLC6A7, SLIT3, SMAD5-AS1, SNX1, SOCS1, SP100, SPIDR, SS18, ST3GAL2, STOML1, SUGP1, SUPT20H, SUPT7L, TAF6L, TAF7L, TAS2R7, TAS2R9, TASL, TBX1, TECPR2, TEP1,
TESMIN, TEX28, THBS3, THPO, THRB, TINAGL1, TLN2, TLX2, TMEM50A, TMEM8B, TMLHE, TPP1, TRIM21, TRIP11, TRMT1, TSC22D2, TSPAN9, TTC23, TTLL3, TTLL5, TUBGCP2, TXK, UBR4, UNC45A, UNC5C,
UPF3A, VAV2, VENTXP1, VPS13D, VPS37A, VPS39, VPS41, VPS50, VPS8, WDFY3, WNT11, WRNIP1, ZBTB22, ZFHX2, ZFTRAF1, ZFYVE26, ZNF224, ZNF3, ZNF337, ZNF446, ZNF500, ZNF623, ZNF696, ZNF79, ZXDB

Down-regulated or lower (300):
XCR1, KDM4D, CDK7, POLR2D, DSCC1, MORC1, RAD51, TBC1D29P, KCNH4, ZNF771, RPL39, PSMD11, RPS3A, GRK1, ORC6, ABT1, ASIC3, CACYBP, KIF20B, GUCA1B, CCNA2, SYT12, ZNF142, DUS4L, CENPO,
NRL, TDRD1, SMC2, MROH9, JAK3, DDX28, PHF8, FANCA, POU3F1, NCAPH2, CRACDL, EIF1, RPL30, PPP1R3A, VPS4A, SPAG5, GPR31, GINS2, HTR4, TIMELESS, IKZF2, SPC25, NOS1, C1QBP, GRIN1,
PCBD1, H2AX, PRKN, BUB1, DNAJC9, CHAF1A, RHEB, TRAIP, IKZF4, BAZ1B, PAX7, NPHP1, PTPRJ, PCIF1, POLR2C, ZNF280B, PIWIL1, PRDM8, H2AC16, DNA2, STIL, DHX35, P2RX6, AKIRIN2-AS1, SRRM1,
RFC2, RPS12, H3C2, ZNF335, LIPE, SSH1, RAD54L, KCNA2, PLK4, UBE2C, CCDC57, DUS2, RPS10, MKI67, CDK10, AURKB, RXFP3, MLL4, IGHA1, EXOC6B, POLQ, PTTG3P, GTF2E2, URB2, EIF2S2,
ZDHHC6, NUP54, BMP8B, TCOF1, TOMM22, RMC1, GRIP2, MAL, RPSA, DLGAP5, MYCBP, RPL21, TK1, MYC, DISC1, CENPM, GPR63, HCRTR1, PHGDH, USP22, HJURP, AURKA, ZNF257, CRYBA4, RBL1,
PLAAT2, RAX, DARS2, KRT35, KIF11, ATAD5, MTF1, TMPO, AUNIP, INO80D, KIR2DS5, TRIM17, ZFP64, CHAF1B, RANBP1, SKA1, MRPL19, XRCC3, NEK2, CDT1, CGGBP1, AMN, SRSF3, SAA3P, KLK14,
PRDM11, SBNO1, HS3ST3B1, ERCC6L, RPS13, MCM3, CNOT9, NCAPG, MPL, KRT33B, PRSS53, RIF1, TOP3A, DAZAP1, DYRK1A, DEPDC1, BRCA2, OXCT2, BIRC5, ASF1B, FOXC2, SLCO1A2, PKMYT1, NCAPH, CRYGA,
ELK4, SLC25A17, LOC100130741, CDCA8, CDK1, GMEB1, RPL9, CCDC30, NRF1, RPS6, KIF4A, ARHGAP11A, HMGB1, CCDC9, HEYL, KRTAP5-9, MRPS16, OCLM, LSM4, RPS29, HRH3, CYLC1, AVP, HMX1, GABRR2,
LHX5, DHFR, CNOT1, GLRA1, CENPA, UBE2A, RREB1, FSHR, UBAP2L, BRCA1, ESPL1, UCP3, NDUFAF5, KLHL7, ATXN3L, CYP2U1, FUT7, KIF22, CHTOP, MTNR1A, RPS15A, NUDT2, USP39, DCAF1, MCM10,
WDR59, HROB, SRSF2, CCHCR1, H1-3, LOC100287483, PNPLA2, PIGO, HMMR, ZNF639, GJA8, SCN10A, KIF2C, SP2, KLF15, KIFC1, HLCS, RPL17, BAZ2A, CACNB1, DOC2B, MCMBP, KRT19P2, FKBP6, GNAT1,
INSRR, FXR2, HOXA6, CRYBA1, CT62, MAD2L1, KIF24, JMJD6, GRIK3, TRAF2, TROAP, TDRKH, RPS27, RPL23A, ITGAE, CEBPB, MUSK, WDHD1, DLGAP2, RPS23, DIAPH3, HYDIN, DKFZP434A062, GTF2A2, RPL27,
COX10, CENPS, OIP5, NOL10, CHRNE, KIF18B, GTSE1, LOC100506571, NR6A1, DPY19L1P1, IL12A, FIRRM, EYA3, PA2G4, TCF20, MTMR8, FOXJ2, KIF15, RAB28, SPDEF, RPS4X, MKRN7P, COL19A1, IGHG1, GIPR
